Organism: Homo sapiens
Source: Enrichr library LINCS L1000 Chem Pert
Set type: genes differentially expressed after treatment with a drug or compound
Resource: https://clue.io/

Up-regulated or higher (100):
- ABHD4 (abhydrolase domain containing 4, N-acyl phospholipase B)
- ABLIM1 (actin binding LIM protein 1)
- ACKR3 (atypical chemokine receptor 3)
- ADD3 (adducin 3)
- AKR1B10 (aldo-keto reductase family 1 member B10)
- AKR1C1 (aldo-keto reductase family 1 member C1)
- AKR1C2 (aldo-keto reductase family 1 member C2)
- AKR1C3 (aldo-keto reductase family 1 member C3)
- BCL6 (BCL6 transcription repressor)
- BST2 (bone marrow stromal cell antigen 2)
- C6orf62 (chromosome 6 open reading frame 62)
- CCNG2 (cyclin G2)
- CEBPA (CCAAT enhancer binding protein alpha)
- CES1 (carboxylesterase 1)
- CFB (complement factor B)
- CP (ceruloplasmin)
- CTSS (cathepsin S)
- CYP4B1 (cytochrome P450 family 4 subfamily B member 1)
- DHCR24 (24-dehydrocholesterol reductase)
- DHRS2 (dehydrogenase/reductase 2)
- DPYSL3 (dihydropyrimidinase like 3)
- ELF3 (E74 like ETS transcription factor 3)
- EMP2 (epithelial membrane protein 2)
- EPHX1 (epoxide hydrolase 1)
- ERAP2 (endoplasmic reticulum aminopeptidase 2)
- EXPH5 (exophilin 5)
- FAR2 (fatty acyl-CoA reductase 2)
- FCGBP (Fc gamma binding protein)
- FDFT1 (farnesyl-diphosphate farnesyltransferase 1)
- FRY (FRY microtubule binding protein)
- GADD45B (growth arrest and DNA damage inducible beta)
- GBP2 (guanylate binding protein 2)
- GLUL (glutamate-ammonia ligase)
- GPC3 (glypican 3)
- GSN (gelsolin)
- H2AC6 (H2A clustered histone 6)
- H2BC5 (H2B clustered histone 5)
- HECA (HECA ribonucleoprotein granule regulator)
- HMGCS1 (3-hydroxy-3-methylglutaryl-CoA synthase 1)
- HMGN3 (high mobility group nucleosomal binding domain 3)
- HMOX1 (heme oxygenase 1)
- HOXA5 (homeobox A5)
- HPGD (15-hydroxyprostaglandin dehydrogenase)
- KCNJ2 (potassium inwardly rectifying channel subfamily J member 2)
- KDM3A (lysine demethylase 3A)
- KDM5A (lysine demethylase 5A)
- KLF5 (KLF transcription factor 5)
- KLHDC2 (kelch domain containing 2)
- KLHL24 (kelch like family member 24)
- KRT4 (keratin 4)
- MECOM (MDS1 and EVI1 complex locus)
- MTMR11 (myotubularin related protein 11)
- MUC1 (mucin 1, cell surface associated)
- MVP (major vault protein)
- NAV2 (neuron navigator 2)
- NEBL (nebulette)
- NSG1 (neuronal vesicle trafficking associated 1)
- OPN3 (opsin 3)
- PAPSS2 (3'-phosphoadenosine 5'-phosphosulfate synthase 2)
- PBX1 (PBX homeobox 1)
- PDCD4 (programmed cell death 4)
- PDZK1IP1 (PDZK1 interacting protein 1)
- PIK3IP1 (phosphoinositide-3-kinase interacting protein 1)
- PIP5K1B (phosphatidylinositol-4-phosphate 5-kinase type 1 beta)
- PLAAT4 (phospholipase A and acyltransferase 4)
- PLCB1 (phospholipase C beta 1)
- PMM2 (phosphomannomutase 2)
- PPL (periplakin)
- PRUNE2 (prune homolog 2 with BCH domain)
- PSMB10 (proteasome 20S subunit beta 10)
- PSMB9 (proteasome 20S subunit beta 9)
- PTPRK (protein tyrosine phosphatase receptor type K)
- PYCARD (PYD and CARD domain containing)
- RAB31 (RAB31, member RAS oncogene family)
- RARRES1 (retinoic acid receptor responder 1)
- REEP1 (receptor accessory protein 1)
- RFX5 (regulatory factor X5)
- RGS5 (regulator of G protein signaling 5)
- RTN2 (reticulon 2)
- SCD (stearoyl-CoA desaturase)
- SCPEP1 (serine carboxypeptidase 1)
- SEL1L3 (SEL1L family member 3)
- SELENBP1 (selenium binding protein 1)
- SELENOP (selenoprotein P)
- SERPINB9 (serpin family B member 9)
- SGK1 (serum/glucocorticoid regulated kinase 1)
- SLC6A14 (solute carrier family 6 member 14)
- SLPI (secretory leukocyte peptidase inhibitor)
- SOD2 (superoxide dismutase 2)
- STS (steroid sulfatase)
- SULT1A1 (sulfotransferase family 1A member 1)
- THBD (thrombomodulin)
- TMT1A (thiol methyltransferase 1A)
- TRAK2 (trafficking kinesin protein 2)
- TSC22D3 (TSC22 domain family member 3)
- UBA7 (ubiquitin like modifier activating enzyme 7)
- VTCN1 (V-set domain containing T cell activation inhibitor 1)
- WIF1 (Wnt inhibitory factor 1)
- YPEL5 (yippee like 5)
- ZNF91 (zinc finger protein 91)

Down-regulated or lower (53):
- ADAM9 (ADAM metallopeptidase domain 9)
- ADORA2B (adenosine A2b receptor)
- ASCL1 (achaete-scute family bHLH transcription factor 1)
- CCN1 (cellular communication network factor 1)
- CCND1 (cyclin D1)
- CD24 (CD24 molecule)
- CD44 (CD44 molecule (IN blood group))
- CPA3 (carboxypeptidase A3)
- CST7 (cystatin F)
- CTNNAL1 (catenin alpha like 1)
- CXCL8 (C-X-C motif chemokine ligand 8)
- DUSP4 (dual specificity phosphatase 4)
- EIF5A (eukaryotic translation initiation factor 5A)
- ENO2 (enolase 2)
- ETV1 (ETS variant transcription factor 1)
- ETV5 (ETS variant transcription factor 5)
- F3 (coagulation factor III, tissue factor)
- FOSL1 (FOS like 1, AP-1 transcription factor subunit)
- FYN (FYN proto-oncogene, Src family tyrosine kinase)
- G0S2 (G0/G1 switch 2)
- GADD45A (growth arrest and DNA damage inducible alpha)
- GNLY (granulysin)
- HLA-DQA1 (major histocompatibility complex, class II, DQ alpha 1)
- IER3 (immediate early response 3)
- IGFBP4 (insulin like growth factor binding protein 4)
- ITGA6 (integrin subunit alpha 6)
- ITGB5 (integrin subunit beta 5)
- JUN (Jun proto-oncogene, AP-1 transcription factor subunit)
- LIF (LIF interleukin 6 family cytokine)
- MAFF (MAF bZIP transcription factor F)
- MCM10 (minichromosome maintenance 10 replication initiation factor)
- MYBL1 (MYB proto-oncogene like 1)
- NOP16 (NOP16 nucleolar protein)
- NPM1 (nucleophosmin 1)
- NT5E (5'-nucleotidase ecto)
- PHLDA1 (pleckstrin homology like domain family A member 1)
- PHLDA2 (pleckstrin homology like domain family A member 2)
- PLAU (plasminogen activator, urokinase)
- PLAUR (plasminogen activator, urokinase receptor)
- RBM3 (RNA binding motif protein 3)
- RRM2 (ribonucleotide reductase regulatory subunit M2)
- SERPINE2 (serpin family E member 2)
- SLC35F2 (solute carrier family 35 member F2)
- SLC43A3 (solute carrier family 43 member 3)
- TFF1 (trefoil factor 1)
- TGFA (transforming growth factor alpha)
- THBS1 (thrombospondin 1)
- TLCD3A (TLC domain containing 3A)
- TMEM158 (transmembrane protein 158)
- TPM1 (tropomyosin 1)
- TYMS (thymidylate synthetase)
- UBE2S (ubiquitin conjugating enzyme E2 S)
- ZYX (zyxin)

Gene list: LJP006 BT20 24H-lapatinib-3.33
